Set: Cerebral Cbln1-Trap Nida030 Line GSE141339 1
Species: Mus musculus
Database: Enrichr library RNAseq Automatic GEO Signatures Mouse
Study: GSE141339
Set type: genes differentially expressed between conditions of a GEO RNA-seq study

Up-regulated or higher (250):
Aacs, Aars1, Abcd3, Acat1, Aco2, Acot7, Actb, Actg1, Actr1a, Adh5, Adprh, Ak5, Aldoa, Ap2a2, Ap2m1, Aplp1, Arpc3, Atg7, Atp1a3, Atp5f1a, Atp5pb, Atp6ap1, Atp6v0d1, Atp6v1b2, Atp6v1c1,
Atp6v1e1, Atxn10, Bahcc1, Basp1, Bcor, C1qbp, Calr, Camk1g, Camk2d, Camkv, Capzb, Cask, Cbln1, Cct3, Cct7, Cct8, Cep170b, Ckb, Clpx, Clstn1, Comt, Coro1a, Cpne6, Cs, Ctsb,
Cx3cl1, Cyb5r3, Dbn1, Dcn, Dctn2, Ddx46, Dgkg, Cit, Dlat, Dnaja1, Dner, Dnm1, Drosha, Eef1a2, Ehd3, Elp3, Eno1, Eno2, Erich3, Fasn, Flot1, Gaa, Gapdh, Gars1, Gart,
Gdi1, Gdi2, Gins2, Glyr1, GM20721, Gnas, Gnl3l, Got1, Gpi1, Gpr101, Grn, Gse1, Gstp1, Gucy1b1, Hars1, Hdac4, Hivep2, Hnrnpa2b1, Hpcal1, Hpcal4, Hsp90aa1, Hsp90ab1, Hspa4, Hspa8, Hspa9,
Hspd1, Htr1a, Idh3a, Igsf8, Ina, Iqsec2, Kalrn, Klc1, Klc2, Lancl2, Ldha, Ldhb, Ldhb-ps, Letm1, Lrguk, Map7d2, Mdh1, Mdh2, Metap1, Mgrn1, Mgst3, Mib1, Mib2, Mical2, Psap,
Naa35, Napa, Napb, Ncdn, Ncoa4, Ndrg3, Ndrg4, Necab1, Nefl, Nefm, Neurod6, Nipsnap1, Nomo1, Nosip, Nr4a1, Nr4a2, Nrsn2, Nsf, Oat, Ola1, Omg, Oxr1, Pde4dip, Pfkl, Pfkm,
Pgam1, Pgk1, Phyhipl, Pkm, Pld3, Pls3, Ccn3, Pnck, Ppa1, Ppfia3, Ppme1, Ppp2r1a, Prag1, Prdx2, Prkaca, Prkcb, Prpf19, Prpf8, Psmb1, Ptov1, Ran, Rangap1, Rap1gds1, Rnf14, RP23-296K6.1,
RP24-84J11.1, Rpn1, Rrp12, Rtf2, Rtn1, Rtn3, Rusc1, Rusc2, Scube1, Septin6, Serinc1, Sgsm1, Sh2d3c, Shank2, Slc25a22, Slc25a4, Slc25a5, Slc6a7, Smap1, Smc1a, Snap25, Snap47, Snx1, Snx32, Sphkap,
Sqstm1, Stip1, Stmn2, Stmn3, Stmn4, Stxbp1, Synj1, Syp, Syt5, Tecr, Thop1, Tmem130, Tmem59l, Tnrc18, Tor1aip1, Tpi1, Trim28, Trim32, Trpc4ap, Tuba1a, Tuba1b, Tuba4a, Tubb2a, Tubb3, Tubb4a,
Tubb4b, Tubb5, Uaca, Uba2, Ublcp1, Ubr3, Uchl1, Umps, Unc5c, Uqcrfs1, Usp5, Utp6, Vcp, Vsnl1, Wars1, Wbp2, Wrnip1, Yars1, Yeats2, Ywhab, Ywhae, Ywhag, Ywhah, Zbtb21, Zwint

Down-regulated or lower (250):
1700025G04Rik, 2610005L07Rik, 4930447C04Rik, 6820431F20Rik, 9930111J21Rik2, Ablim1, AC152063.15, Akap9, Ankrd10, Ankrd16, Arl5a, Arpp19, Asxl2, Atf7, Atp11b, B230217C12Rik, BC005537, BC030336, Bend6, Brd10, C1galt1, Cacng4, Cacng7, Camk2n1, Ccdc148,
Ccni, Cd2ap, Cd46, Cdk2ap1, Cdr1, Chek2, Chic1, Chuk, Clip1, Clk1, Cnep1r1, Cnot6, Cntln, Coa5, Cpeb4, Cplane1, Crebbp, Crebrf, Cryab, Cspp1, Dbpht2, Dcx, Dio2, Dst, Dusp11,
Dusp18, Dynlt1c, Eea1, Elk4, Eml5, Fam107a, Fam78b, Fam81a, Fat3, Flnb, Fmn1, Fmn2, Frrs1l, Fth1, Ftl1, Fus, Fyco1, Gabrb1, Galnt11, Gatm, Gid4, Gjc3, Gm13722, Gm14391, Gm17131,
Gm17132, Gm21092, Gm21244, Gm37102, Gm37515, Gm38356, Gm42669, Gm42785, Gm42857, Gm42927, Gm43540, Gm45038, Gm6483, Gng12, Gng7, Golga4, Golga7, Golgb1, Hipk2, Hook3, Hs3st4, Ids, Igf2, Ints6l, Itsn1,
Jpt2, Kazn, Kcnip2, Kcnq3, Kif1c, Kmt2d, Lcor, Leng8, Lmo3, Lrch3, Lrp1b, Lrrc58, Luc7l2, Lypd1, Macf1, Mal, Map2, Mapk8ip2, Marf1, Mdga2, Mdn1, Mfap3l, Mia2, Mlip, Mmachc,
Mmd2, Mobp, Msi2, mt-Co1, mt-Co2, mt-Co3, mt-Cytb, mt-Nd1, mt-Nd2, mt-Nd3, mt-Nd4, mt-Nd5, mt-Nd6, Mt2, Mtrnr2l7, Mturn, Mxi1, Nbeal1, Ndst3, Neto2, Nfat5, Nfia, Nfyb, Nopchap1, Nrarp,
Nras, Nrsn1, Pabpc1, Pcf11, Pclo, Pcp4l1, Pias4, Pign, Pnisr, Prr16, Ptprz1, Pum2, Purb, Pwwp2a, Qki, Rapgef4, Rbm33, Rbms3, Rc3h1, Reep3, Rorb, Rpl14-ps1, Rpl31-ps8, Rpl9-ps7, Rragd,
Rreb1, Rsrp1, Rtl1, S100pbp, Saa3, Selenop, Serp1, Sft2d2, Slc1a2, Slc25a23, Slc35a3, Slc38a6, Slc7a11, Slf2, Smim10l1, Smurf2, Snhg11, Snn, Snrnp70, Spaca6, Spire1, Spop, Spred1, Sptan1, Sptbn1,
Srsf11, Ss18l1, Stau2, Svip, Tafa5, Tcf20, Tet1, Tgfa, Thap12, Tia1, Tmem167, Tmem170b, Tmem181b-ps, Tmem196, Tmem245, Tmem278, Tmem64, Tmem72, Tnks2, Trank1, Trim44, Trp53bp1, Trps1, Tspan2, Tulp1,
Tulp4, Ubn2, Usf3, Vamp3, Vezt, Vps54, Wnk1, Wsb1, Xiap, Ylpm1, Zbed6, Zbtb37, Zcchc24, Zcchc7, Zdhhc2, Zdhhc21, Zfp106, Zfp229, Zfp280d, Zfp488, Zfp532, Zfp644, Zfp652, Zfp871, Zkscan3
